Organism: Homo sapiens
Source: Enrichr library RNAseq Automatic GEO Signatures Human
Set type: genes differentially expressed between conditions of a GEO RNA-seq study

Up-regulated or higher (250):
IER2, MAT2A, MT-CO1, RHEBP1, ANKRD37, SEMA4D, PSMC5, RPL7P10, SSBP2, GRN, P4HB, TP53, CCDC124, APEX1, TRBC2, HNRNPA0, WNK4, SMC1A, TMEFF1, BCL9L, TTYH3, PXN, RAB7A, USP2, UNC13C,
TCF7, PSMB2, CD8B, VAC14, CTD-2369P2.12, PLEC, STK33, TFE3, NCKAP5L, BAZ2A, RPS16, NID1, FREM2, IGHD, IGHG4, CDK11A, HLA-DRB8, NPIPP1, CTDSP2, TBC1D17, APOBEC3C, HSPB1, ACAA1, MZB1, ADGRE5,
CBX7, SMAP2, SAFB, MYD88, AARS1, SLC25A23, LARP4B, RNF167, IFFO2, INO80B-WBP1, NCOA5, CAD, SLAMF8, HNRNPA1L3, RNPS1, YWHAE, SEPTIN14, DIAPH1, P2RY8, EPB41L2, AP2A1, HINFP, MT-CO3, PCNX3, LBH,
GMIP, RP11-619A10.1, SCGB3A2, APOBR, ZNF212, YWHAB, LY6G5B, ACTN4, SEC16A, MED12L, CH17-385C13.2, TPCN1, RASEF, FAM153CP, ITPKB, ARHGAP35, PRKCD, NOP53, FBXL6, LRRFIP1, SEPHS2, JAK3, CLEC18A, FCGBP, HNRNPUL2-BSCL2,
RGPD1, IRF4, DCAF7, HERC2P3, YPEL5, PMS2P11, ZFP36L2, WBP1L, BACH2, TIMELESS, SNRNP200, AC004453.8, CHRAC1, IGF1R, RP1-309K20.6, B4GALT1, ARMH3, WBP2, EDAR, CWC25, ZC3H4, CD96, FGF2, AC068533.7, MT-CO2,
GIMAP5, MLLT6, A2ML1, RUNX3, KLRK1, MRFAP1, PPP1R17, DYSF, RPA1, TSPAN14, ARID1A, RUNDC1, CDK5R2, SUFU, FAM53B, MAP3K14, GBF1, HSP90AA1, PSAT1, EHMT1, HSPA5, LSM10, CCL5, NUS1, NUDC,
DOT1L, GNA12, EDEM1, RP11-217O12.1, AGMAT, GTF3C1, NXF1, MYC, CELSR1, TACC3, SLC35A4, TCEAL3, P2RX5-TAX1BP3, PI4KA, KCTD10, RNPEPL1, ANKHD1-EIF4EBP3, SPOCK2, CTD-2207O23.3, RPL15P20, CNDP2, RP11-529K1.3, DOCK8, MYH9, PKD1P5,
BCL11B, ABLIM1, FKBP5, SELENON, E2F3, PLEKHM1, ULK4P2, NBPF20, ATP2A3, SLC7A1, PPARD, LRRC37A, FLT4, GRIA4, TMPRSS13, SLC35E2B, GOLGA8IP, SLC26A9, TRIM25, AP1M1, HNRNPH3, HSP90AB1, NFATC3, RP11-958N24.2, ATP1A1,
SCAMP2, TUBGCP3, PCNT, TMEM182, FOXN3, WNT1, TEKT4P2, EDC3, ARHGDIA, TPH1, ELMO2, ADK, STAT5B, RP11-176H8.1, RP11-438J1.1, BANF1, ETS1, COL16A1, CTD-2554C21.2, SYNRG, LENG8, C4B, PRAG1, PKD1L2, BMPER,
CIITA, UBE2K, CARMIL2, PCDH8P1, GIMAP7, FBRSL1, VPS53, FZD2, AC004813.1, WDR24, SYNE1, ACSS1, SNRPA1, PLAT, AKNA, NOB1, LMO1, CD6, AIDA, MAP1LC3B2, EVI2B, MYL9, RASGRP2, COASY, GRAMD4P3

Down-regulated or lower (250):
PSMA6 DUT BSCL2 IL18 ARL13B ATP5F1C TNNI2 FRG1 SACK1A PSMC3 OAS1 TOMM7 MCM7 SNRPG ABHD10 PNP FAM90A4P RPF1 TCF19 POLR1H STX10 HNRNPC CTC-487M23.8 MAD2L1 SNRPB2
ALG5 ATP6V0D2 HELLS WDR75 FCGR1BP SARNP BIRC5 RGPD2 GOLGA8T KCTD18 BOLA3 ZWINT FAM156B SUMO1 CD82 THYN1 IMMP2L FEN1 EIF2S2 COX6C CTSL COA3 RFC5 TRMT112 H4C11
HLTF COX14 APOL2 RNF103-CHMP3 PHPT1 PRC1 EIF3M CCNE2 H2BC27P FABP3 TOMM70 RP11-61N20.3 DUSP23 HINT3 SLIRP CCSAP ITFG1 ZNF547 C1orf54 ATP5PB ACTR1B FAM204A ZNF215 SNW1 RP11-814E24.1
QRSL1 GDI2 COX20P1 MTND4P30 HMOX2 NFKBIA UCHL3 CD40 RHOT1P3 H4C9 MICOS13 MORF4L2 LY96 GON7 PET100 TMEM184C GS1-44D20.1 UQCRC1 NDUFA12 PTPMT1 RAB32 TTC1 ATP6V1H BAX KIAA1586
RP11-49E18.1 IDH3B NDUFB5 UQCRB TSPAN32 SLBP KIF15 VPS45 SQOR BST1 BTBD10 TPI1 MMADHC AL135787.1 EEF1E1 PSMA5 NDUFC2 NCF2 COX6A1 ZNF638 EEF1A1P13 NDUFB1 NDUFB3 CTD-2021K4.1 MSH2
TXN AVEN DHRS7 AC009302.2 NSMCE2 SRSF9 ACAT2 UGGT2 RPS11 TMSB10 TSLIG1 AC004980.10 AURKAIP1 RPL23 TACR2 LDHB DYNC2LI1 PPP2CB TMSB4XP4 SMG1P4 RRAGD NDUFC2-KCTD14 CD47 LSM3 ACP2
STX18 DNAJC9 DECR1 TMEM126B NCAPG MRPS18C EIF2S3B H2BC3 RPL38 NABP2 ENTPD1 ERP29 CDC45 H3C8 RPS27L DNAJB14 UBA3 MRPS22 CTD-2370N5.3 CWC15 AAGAB HSD11B1 POLR2G EIF4A1P4 GSKIP
RHOB NDUFA1 PDCD10 CCZ1B HBS1L TRAPPC2L ZNF823 AP1S1 AGAP12P PNPLA8 TGIF1 MPG RHEBP2 MYL6 NDUFA10 DEPDC1 RP11-544O24.2 EIF2S1 PRPF18 COMMD8 RPL17 GMFG UQCRH FAM3C2P BNIP3P1
CLEC2B KRCC1 SNHG32 PROCR TOMM5 PARPBP PKMYT1 KMT2E XRCC5 SKIC8 PBK NDUFA6 NDUFB8 NUF2 CINP CDC42 NDUFAF4 PSMC1 HAX1 SDHAF4 CCDC102B ATP5ME AC098614.2 MTIF2 EIF4A2
H2BC6 UBE2SP1 DYNLT1 CTD-2207O23.12 RP11-641D5.1 SARS1 CSTA C1GALT1C1 ATP5PD FAM229B RP11-598P20.5 H2AC19 SPAG5 MME CCDC25 CSNK2A1 CCT2 LXN NFU1 COMMD10 SRP9 COXFA4 PRKAG1 SLITRK4 FAM149B1

Gene list: Epigenomes Ex Exposure Mevalonate GSE104227 1
Study: GSE104227
